Gene list: withaferin A-4554
Species: Homo sapiens
Database: Harmonizome dataset CMAP Signatures of Differentially Expressed Genes for Small Molecules
Set type: small molecule perturbation
Association: gene-small molecule associations by differential expression of gene following small molecule perturbation
Measurement: gene expression by microarray

Increased expression (99):
ACVR1B ADM AKAP8L AKR1C1 AKR1C2 AKR1C3 ARG2 B3GNT3 BBC3 CCL19 CCNO CHRNA5 CITED2 CNKSR2 CREM CRYAB CSF1R CSGALNACT2 CSRP2 DDIT3 DNAJB1 DNAJB4 DNAJB9 DNAJC3 DNAJC6
DUSP1 ERO1B FGF5 FKBP4 FLJ42627 GABARAPL1 GARNL3 GCLM GCNT3 GLS GNAQ GPC3 GPR22 GSK3A H2AC13 HBEGF HMOX1 HSPA1A HSPA1L HSPA4L HSPA6 HSPB8 HSPH1 HTR6 IL11
IL33R IQCK KHDRBS2 KIR2DL5A KLF2 MAPRE3 MIR22HG MYL4 NCF2 NKX3-1 NRP2 OSGIN1 OXTR P4HA2 PADI1 PCYT1A PDGFA PECAM1 PLAC4 PXDC1 RASAL2 RBMS2 RHOB RPS3A SAT1
SCAND2P SGK2 SH2B1 SLC19A1 SLC7A11 SOX15 SPHK1 SQSTM1 STK24 STYK1 TMBIM1 TNFRSF11B TNFSF9 TOP3B TRIM15 TRIM16 TTLL7 TYRO3 VAMP2 VPS16 ZFP36 ZNF76 ZNF804A ZXDB

Decreased expression (100):
PITPNM1, RIBC2, TEDC2, E2F8, CFAP44, FAM186A, PRR3, LIMCH1, STON1, GNA14, SOX9, RUNDC3B, SDAD1, PTGS2, GLI3, PLPP3, RAB20, APBB3, RHPN1-AS1, FUT1, MBL1P, PTX3, PRKCH, MAGEH1, CXCL1,
COQ6, HDAC7, CLDN14, ACBD4, PAK6, SH3TC2, TENM4, PER1, GRHL2, FZD4, PLPPR4, SLC14A1, RTL10, ZNF37BP, BICRA, FJX1, TOR4A, CUL9, HYMAI, RAB3IL1, PTGFR, DNAJC17, RPGR, RIPPLY3, NOL12,
MAGEF1, CNKSR1, GUCY1A1, HOXB5, H1-0, ELAVL2, TARS2, NUAK1, LAMA3, RNF125, STAG3, CNIH3, C9orf40, IL1B, PPARG, KRT75, LSM14B, NT5DC3, TMA16, NDE1, MICALL2, BCL2A1, CLUHP3, OTULINL, CXCL6,
CCNA1, ARL14, GUSBP3, LOC100272216, EPN3, ANKRD40, HAS2, DNAJC22, TRIM9, PARP3, DPY19L2P2, DNA2, TBXAS1, TOE1, PRR15L, SERPIND1, ALPK1, PRMT7, TXNIP, MTARC1, FAAP100, PELI1, NPY1R, NDP, HELLS
